Organism: Mus musculus
Source: Enrichr library HDSigDB Mouse 2021
Set type: gene signatures collected for Huntington's disease research
Resource: https://www.hdinhd.org/

Genes (53):
Adrm1, Arhgap23, Arhgap25, Atp2b3, Begain, Cacnb4, Capn5, Cdc42bpb, Cep170, Col6a3, Dsp, Eloa, Endod1, Fip1l1, Gatad2b, Gbe1, Glud1, Hnrnpa1, Hsp90b1, Ilf3, Immt, Kcnma1, Kif1a, Kif1b, Kif1c,
Kif5b, Klc2, Larp4b, Lbr, Ncor2, Pbrm1, Pde4b, Pde4d, Phip, Plin5, Puf60, Raly, Rmdn3, Rnpc3, Rrp1, Scaf1, Slc25a12, Srpk2, Srpk3, Ston2, Taok2, Tardbp, Thrap3, Tjp1, Tln2,
Traf3, Vapb, Wnk1

Gene list: Insoluble Proteins Enriched In Striatum Of 5 Wk R6/2 Mice Vs WT PMID29166617
Study: PMID:29166617
